BRD-K08799216_pelitinib_PC3_24_h_1.11_um
Homo sapiens, Harmonizome dataset LINCS L1000 CMAP Signatures of Differentially Expressed Genes for Small Molecules

Set type: small molecule perturbation
Association: gene-small molecule associations by differential expression of gene following small molecule perturbation
Measurement: gene expression by L1000 assay

Increased expression (61):
ATP11B, CDC42EP3, XPOT, LEF1, TCN1, SNHG32, FEZ1, RARRES1, STK10, TSPAN4, CHAC1, ADGRG6, ASS1, SLC7A7, CTSH, HACD1, YARS1, PSAT1, CTSE, JCHAIN, MAOA, MX2, PCK2, GDF15, TSC22D3,
IFI6, MTHFD2, MLPH, MX1, CARS1, CTH, CCDC92, SLC7A1, GYPC, STEAP1, H2AC6, AARS1, CSTA, SLC3A2, ATP6V1D, APOD, GARS1, SLC38A2, ALOX5, LAMC1, CCDC69, CEBPG, ATF4, DDIT3, HBB,
SLC1A4, LAMP3, 1060P11.3, MXRA7, EIF4EBP1, PHGDH, DDIT4, H2BC5, ASNS, SHMT2, MICALL1

Decreased expression (19):
CA2 MLLT11 EFNA1 PTHLH CP SPARC SELENOP ADAMTS5 MT1M EREG PMEPA1 MAP7 PLAGL1 PLOD2 SOX11 CLU CD24 LOX EFEMP1
